Organism: Homo sapiens
Source: Harmonizome dataset Tahoe Therapeutics Tahoe 100M Perturbation Atlas
Set type: drug perturbation
Association: gene-drug perturbation associations by differential expression of gene following drug perturbation
Measurement: gene expression by RNA-seq

Increased expression (100):
NAMPT, GBE1, TRIO, CD109, CANX, CXCL8, NPM1, FAM13A, AHR, HSPA5, SQSTM1, PTGS2, SPTBN1, FNDC3B, ITGA2, MARCHF6, ZNF292, HELZ, RBPJ, SEC23A, TMSB4X, SLC5A3, AFDN, PLIN2, PLOD2,
CENPF, PUM2, OGA, CEP350, P4HA1, SOD2, CLTC, SPAG9, SUCO, LCORL, KDM5B, PRRC2C, PJA2, DENND4C, HSP90B1, NRG1, PSMD14, COPA, PTK2, PPP2R2A, INSIG2, KCNMA1, TPR, CDC73, IRAK3,
GRB10, APP, RAD21, PLEKHA5, TENT2, RALGPS2, ENO1, RICTOR, DOCK5, SNX13, DYNC1H1, WAC, HSP90AB1, DCBLD2, SMOX, YWHAE, CRIM1, BZW1, PRELID2, EYA1, QKI, ATP1B1, DENND5B, HNRNPU, EFNA5,
KTN1, RUNX2, COG5, CALM2, HNRNPA1, EIF3A, LRBA, NEK7, TM9SF3, TTC3, TFG, CNOT2, RAB18, TBC1D22A, PDIA6, CTNNA1, ENAH, EIF2AK3, MGAT5, SLC20A1, RANBP2, PPP1CB, TAS2R14, GOLGA4, XPO1

Decreased expression (100):
- GAPDH (glyceraldehyde-3-phosphate dehydrogenase)
- MT2A (metallothionein 2A)
- TMSB10 (thymosin beta 10)
- FTL (ferritin light chain)
- VCL (vinculin)
- PTMA (prothymosin alpha)
- NTN4 (netrin 4)
- FN1 (fibronectin 1)
- ENO2 (enolase 2)
- NDRG1 (N-myc downstream regulated 1)
- ATP2B1 (ATPase plasma membrane Ca2+ transporting 1)
- EGR1 (early growth response 1)
- TOP1 (DNA topoisomerase I)
- RPS19 (ribosomal protein S19)
- RPS6 (ribosomal protein S6)
- KSR1 (kinase suppressor of ras 1)
- RPLP1 (ribosomal protein lateral stalk subunit P1)
- PELO (pelota mRNA surveillance and ribosome rescue factor)
- RPL37A (ribosomal protein L37a)
- RPL35A (ribosomal protein L35a)
- NRP1 (neuropilin 1)
- HLA-B (major histocompatibility complex, class I, B)
- RPL9 (ribosomal protein L9)
- RPS8 (ribosomal protein S8)
- RPS12 (ribosomal protein S12)
- RPL31 (ribosomal protein L31)
- RPS27 (ribosomal protein S27)
- EXT1 (exostosin glycosyltransferase 1)
- NR3C1 (nuclear receptor subfamily 3 group C member 1)
- B2M (beta-2-microglobulin)
- PITPNC1 (phosphatidylinositol transfer protein cytoplasmic 1)
- RPL36 (ribosomal protein L36)
- RPL23 (ribosomal protein L23)
- RPL18 (ribosomal protein L18)
- VIM (vimentin)
- TFPI (tissue factor pathway inhibitor)
- RPS3 (ribosomal protein S3)
- PKM (pyruvate kinase M1/2)
- RPS16 (ribosomal protein S16)
- PALLD (palladin, cytoskeletal associated protein)
- RPL12 (ribosomal protein L12)
- SPRED2 (sprouty related EVH1 domain containing 2)
- YBX3 (Y-box binding protein 3)
- UQCRB (ubiquinol-cytochrome c reductase binding protein)
- IFI27 (interferon alpha inducible protein 27)
- P4HB (prolyl 4-hydroxylase subunit beta)
- TPT1 (tumor protein, translationally-controlled 1)
- PHLDA1 (pleckstrin homology like domain family A member 1)
- RPS29 (ribosomal protein S29)
- VCAN (versican)
- RPL37 (ribosomal protein L37)
- RPL28 (ribosomal protein L28)
- LOC102724023 (glutamine amidotransferase class 1 domain containing 3B)
- CDH11 (cadherin 11)
- SLC38A2 (solute carrier family 38 member 2)
- FHL2 (four and a half LIM domains 2)
- TIMP1 (TIMP metallopeptidase inhibitor 1)
- IFI6 (interferon alpha inducible protein 6)
- RPL36A (ribosomal protein L36a)
- COXFA4 (cytochrome c oxidase associated subunit FA4)
- RPL19 (ribosomal protein L19)
- HIF1A (hypoxia inducible factor 1 subunit alpha)
- RPS27A (ribosomal protein S27a)
- RPLP2 (ribosomal protein lateral stalk subunit P2)
- HLA-A (major histocompatibility complex, class I, A)
- NPAS2 (neuronal PAS domain protein 2)
- RPS25 (ribosomal protein S25)
- IFITM3 (interferon induced transmembrane protein 3)
- TGFB1 (transforming growth factor beta 1)
- SYT1 (synaptotagmin 1)
- TNNC1 (troponin C1, slow skeletal and cardiac type)
- LRP5 (LDL receptor related protein 5)
- SIPA1L1 (signal induced proliferation associated 1 like 1)
- TTC19 (tetratricopeptide repeat domain 19)
- FERMT2 (FERM domain containing kindlin 2)
- PDLIM5 (PDZ and LIM domain 5)
- ACTN4 (actinin alpha 4)
- TBC1D8 (TBC1 domain family member 8)
- GNAS (GNAS complex locus)
- CALM1 (calmodulin 1)
- RAB31 (RAB31, member RAS oncogene family)
- SOX4 (SRY-box transcription factor 4)
- MKNK2 (MAPK interacting serine/threonine kinase 2)
- GUK1 (guanylate kinase 1)
- RPL13A (ribosomal protein L13a)
- TOMM20 (translocase of outer mitochondrial membrane 20)
- RAB7A (RAB7A, member RAS oncogene family)
- FNBP1 (formin binding protein 1)
- FAM193A (family with sequence similarity 193 member A)
- ECE1 (endothelin converting enzyme 1)
- RPL35 (ribosomal protein L35)
- TNFRSF21 (TNF receptor superfamily member 21)
- RPL11 (ribosomal protein L11)
- RPS15 (ribosomal protein S15)
- RPS21 (ribosomal protein S21)
- WSB1 (WD repeat and SOCS box containing 1)
- HMGA1 (high mobility group AT-hook 1)
- ADAM8 (ADAM metallopeptidase domain 8)
- ATN1 (atrophin 1)
- RABGEF1 (RAB guanine nucleotide exchange factor 1)

Set: Rosiglitazone_SW 900
Rosiglitazone perturbation in SW 900 cell line (Tahoe Therapeutics)
